Organism: Homo sapiens
Source: Harmonizome dataset LINCS L1000 CMAP Chemical Perturbation Consensus Signatures
Set type: small molecule perturbation
Association: gene-small molecule associations by differential expression of gene following small molecule perturbation
Measurement: gene expression by L1000 assay

Increased expression (216):
ATMIN, OXCT1, CROT, LDLRAD4, PDGFRL, RECK, GLT8D2, SSPN, IQGAP2, KLHL3, MID1, FZD3, ALDH5A1, NCOA1, TM9SF2, GAA, ARHGEF9, FABP4, GEMIN8, SPINK1, HNRNPA3, GNPTAB, NEDD4L, PDZRN3, ATP1A2,
MMP2, NRG2, PSCA, LGI1, TPD52, CPNE3, RARRES1, LUM, DECR1, ECM2, STEAP1, COL3A1, SACS, MAB21L1, MTUS1, FKBP1B, ADM, PNPLA4, RAP1GAP, PCOLCE2, DTNA, TOP2B, GAS1, PPP1R3C, CBR4,
SERPINA3, TMEM74B, RAB11A, FAHD2A, CSN3, ECM1, OXSR1, APOOL, CAMK2N1, ARHGEF12, SYNJ2BP, APOD, DCN, VASH2, ENTPD4, MED14, COL11A1, SLC27A6, FZD7, DST, PPP1CB, CHPT1, HMGN5, FAM174B, FBLN5,
TNKS, ASTN2, PSD3, AEBP1, BCKDHB, APPL1, NRN1, PBLD, RALBP1, COL8A2, DEPP1, G3BP2, SCRN3, CDS1, VSIG10, SLC35D2, NBEA, ANKRD28, RAB5B, IDH1, BMPR1A, FGFR1, DPYSL2, ACADSB, KAT2B,
ADAM9, FNBP1L, FBLN1, MXRA7, FAM169A, TMEM50A, CBFB, BNIP3L, GALNT1, PGK1, COL5A2, PMS1, SLC2A10, GALNT2, MMP11, SRPX, ZEB1, OSBPL1A, DZIP1, FSTL1, SORBS1, TAGLN, TPST2, CEP68, RHOQ,
ABCA5, HACD2, APOO, ASPN, ENTPD3, KIF16B, PHYH, EIPR1, PAMR1, FAM168A, ANK2, COX7A1, SYNDIG1, SUPT7L, FAM3C, CILP, ABHD2, SLC6A1, MAN1A1, PPP4R1, SHANK2, ITPR2, MTCL1, UPK2, OGG1,
MATCAP2, HADHA, CSRP2, MT1M, ZIC1, DACT1, ISLR, ATRX, AP3S1, LRRC40, CAT, IFT140, FAM234B, TMEM45A, SH3BGRL, NEIL1, UGP2, OSBPL3, PDE10A, HSD17B2, CDH1, CREBL2, SYT17, NUDT4, TBC1D5,
COL6A1, GOLM1, SMS, MANSC1, NEK4, STAC, LIMS1, CASP6, COX11, FZD1, FAM184A, PAM, CPE, KCTD9, HEPH, NDUFA5, SPAST, SEPTIN10, MCCC2, ACSL6, PRPS2, SERPINF1, ARB2A, TSN, TAX1BP3,
TIA1, ADAM12, CLCN4, SLC4A7, COL1A2, RUNX1T1, ZNF112, CLDN8, GLT8D1, TRIB2, ARHGAP21, IFT70A, VPS13A, ACSL1, TMEM80, CPB1

Decreased expression (298):
KDM5B, PTPN1, SPTLC2, BDH1, MS4A2, ITGB3, MOCS3, DDX27, GAB2, HNRNPA0, TMEM156, LAX1, ETS2, COA7, GGTLC2, SAA3P, ZNF672, RRP8, TTC4, PRPF19, WDR74, MAPK14, HNRNPUL2, TRIM25, DRD5,
LILRB1, WHR1, POLR3C, NPM3, OR1D2, GTF3C4, NPPA, CFP, ZBTB14, ASH1L, AJAP1, CADM3-AS1, BYSL, IFNA7, IFNA17, LILRB2, ZNF250, ELL, SLC3A2, RAB32, NFKBIL1, AMBRA1, MAPK8, TRAF2, MAP3K1,
TJP1, ULBP1, TNFRSF13B, CCDC9, ROS1, STRN, METTL13, IPO8, ALKBH4, NAB2, SIGLEC5, FAM182A, OR2S2, GDF2, STK4, GHSR, PAPPA, PRDM14, LILRA3, KCNS1, FGF22, RPS6KB1, SLC10A2, SNRNP40, SLC9A3,
NOL6, TOE1, PDPR, RAPGEF1, SLCO3A1, ZC3H7B, ELK1, CHRM5, CHERP, KAT5, THRB, TNFAIP1, CLDN1, NDST1, INHBC, RNF185, THEMIS2, DIDO1, AIRE, ITCH, C11orf21, ADGRE3, EMSY, RAB35, GSTZ1,
KRT76, GPATCH4, OTUB2, FSHB, ADAMTS7, CLPTM1, RGS3, RIT1, GATAD2A, XIAP, CD47, IFNA21, KCNK5, GVINP1, NYX, KIFC1, PEX2, PUS3, SSBP3, KRT9, TSHB, ZNF202, APOL5, ARHGEF16, C2CD2L,
SIAH2, RPS6KB2, RNF122, BMP7, CAVIN2, INTS5, SOX2, CENPO, KLC2, DTX3, INE1, CD33, TPX2, RBM4, CYP1A1, IFNA10, ZNF507, EMD, RSL1D1, EIF2B2, PTAFR, TIMM22, GFRA4, GFM1, CWF19L1,
GUCA1B, ATP8B3, CNR2, CDC42EP2, SLC39A2, RNF25, RELB, SNU13, SLC6A13, CHRNA10, STYXL1, DPH2, TRIM17, RPL7, BRD7P3, MC5R, COG4, PAFAH1B2, DDX50, GNRHR, GNL2, RBMY2FP, LHX3, POU2F2, TRIM48,
VRTN, NDC1, GLYR1, CEP41, SPTBN5, P2RX7, RELA, HSP90AB1, DIO3, CSF2RB, FAF1, RAD23A, CDK5RAP2, DENND1C, IL18BP, EPS15L1, KPNA1, VPS37C, ADM2, SYMPK, SFI1, PSMC1, RABL6, NFYA, PRDM11,
URM1, OTOR, ZKSCAN3, GLS2, GABRR2, CHD1L, ZXDB, GART, RPA4, AKT2, SERPINB2, YIF1B, TRPV5, SCP2, VENTX, NPAP1, FOXN3-AS2, RPL5, RPS14P3, LILRA1, PCDHGB4, CDK12, SZRD1, CHEK1, SELL,
RHOD, ZFYVE9, SRSF7, GANAB, GS1-600G8.3, TOMM40, TIMELESS, FBL, TRMT61A, RPS3, HDC, RPS8, TSPAN32, ESRRA, GJC2, KCNA10, IMPA2, PDAP1, GPR3, RIGI, FASTK, ZFHX2, TUT1, AEN, ARVCF,
GPR52, TUBA8, RPL35, MUS81, TJAP1, CDV3, TAF6L, CLDN6, CCL23, DDX31, LST1, PVT1, PPRC1, TBCA, TAS2R7, NABP1, RDH8, HCK, PTENP1, ZSWIM1, ATP6V0A2, ASCL3, EPN1, FBXO46, ITGAX,
TRHR, CEBPB, GRWD1, PADI4, KDM2A, GABPB1, TLR8, SAMHD1, MVD, WT1-AS, EIF1, UPF1, U2AF1, NOL11, DOLPP1, EGLN2, ABR, SSX7, KLF3, SRF, LILRB3, RNF146, EYA3

Gene list: BRD-K72066653
